Set: CPC004 HA1E 6H-quipazine dimaleate salt-10.0
Species: Homo sapiens
Database: Enrichr library LINCS L1000 Chem Pert
Set type: genes differentially expressed after treatment with a drug or compound
Resource: https://clue.io/

Up-regulated or higher (68):
- LEPR (leptin receptor)
- ABCE1 (ATP binding cassette subfamily E member 1)
- ITPR1 (inositol 1,4,5-trisphosphate receptor type 1)
- NOS2 (nitric oxide synthase 2)
- EXT1 (exostosin glycosyltransferase 1)
- CALY (calcyon neuron specific vesicular protein)
- PMP22 (peripheral myelin protein 22)
- ZSCAN12 (zinc finger and SCAN domain containing 12)
- AAGAB (alpha and gamma adaptin binding protein)
- KCNQ2 (potassium voltage-gated channel subfamily Q member 2)
- PATJ (PATJ crumbs cell polarity complex component)
- EPS8 (EGFR pathway substrate 8, signaling adaptor)
- CNOT3 (CCR4-NOT transcription complex subunit 3)
- NCR1 (natural cytotoxicity triggering receptor 1)
- CCND2 (cyclin D2)
- PPP2R5A (protein phosphatase 2 regulatory subunit B'alpha)
- NR2F6 (nuclear receptor subfamily 2 group F member 6)
- KCNH6 (potassium voltage-gated channel subfamily H member 6)
- TRIM13 (tripartite motif containing 13)
- TANC2 (tetratricopeptide repeat, ankyrin repeat and coiled-coil containing 2)
- HESX1 (HESX homeobox 1)
- ZZEF1 (zinc finger ZZ-type and EF-hand domain containing 1)
- DLGAP2 (DLG associated protein 2)
- ADAM17 (ADAM metallopeptidase domain 17)
- BCL6 (BCL6 transcription repressor)
- PLPBP (pyridoxal phosphate binding protein)
- ZSCAN16 (zinc finger and SCAN domain containing 16)
- CNOT8 (CCR4-NOT transcription complex subunit 8)
- POLR2I (RNA polymerase II subunit I)
- DECR1 (2,4-dienoyl-CoA reductase 1)
- CBLL1 (Cbl proto-oncogene like 1)
- IL16 (interleukin 16)
- ALG12 (ALG12 alpha-1,6-mannosyltransferase)
- APEH (acylaminoacyl-peptide hydrolase)
- IDH3B (isocitrate dehydrogenase (NAD(+)) 3 non-catalytic subunit beta)
- AFF1 (ALF transcription elongation factor 1)
- CMPK1 (cytidine/uridine monophosphate kinase 1)
- KAT8 (lysine acetyltransferase 8)
- KIAA0894
- UBR7 (ubiquitin protein ligase E3 component n-recognin 7)
- MTA1 (metastasis associated 1)
- KPNB1 (karyopherin subunit beta 1)
- KAZN (kazrin, periplakin interacting protein)
- CEP104 (centrosomal protein 104)
- PPP2R5D (protein phosphatase 2 regulatory subunit B'delta)
- TCP10L (t-complex 10 like)
- ATP9A (ATPase phospholipid transporting 9A)
- ARID4B (AT-rich interaction domain 4B)
- ZXDC (ZXD family zinc finger C)
- CNPY3 (canopy FGF signaling regulator 3)
- IFT81 (intraflagellar transport 81)
- NUBP2 (NUBP iron-sulfur cluster assembly factor 2, cytosolic)
- HNRNPA3 (heterogeneous nuclear ribonucleoprotein A3)
- PPFIBP2 (PPFIB scaffold protein 2)
- CD55 (CD55 molecule (Cromer blood group))
- IPO9 (importin 9)
- CTNNAL1 (catenin alpha like 1)
- KCNJ12 (potassium inwardly rectifying channel subfamily J member 12)
- TAF4 (TATA-box binding protein associated factor 4)
- IL6ST (interleukin 6 cytokine family signal transducer)
- NPBWR2 (neuropeptides B and W receptor 2)
- IFI44L (interferon induced protein 44 like)
- ZXDB (zinc finger X-linked duplicated B)
- IQGAP1 (IQ motif containing GTPase activating protein 1)
- JUN (Jun proto-oncogene, AP-1 transcription factor subunit)
- ZYX (zyxin)
- ST8SIA3 (ST8 alpha-N-acetyl-neuraminide alpha-2,8-sialyltransferase 3)
- PPIA (peptidylprolyl isomerase A)

Down-regulated or lower (38):
ABCB6 ACBD3 APOOL ARMC9 BCL2L1 BMP3 BRD4 BUB1 CALCB CAPN1 CASQ1 CCHCR1 CCNH CEP135 COPS8 CRIM1 DHRS2 DLC1 DNAJC16 DR1 DUSP22 EDA EXO5 FRMPD4 GHITM
GPATCH8 H3C11 HLA-DMA HLA-DMB HLA-DOA HMOX1 LINC01565 NALF2 NCK2 NFKBIE NRF1 PLP2 RHEB
